# Node Fibroblastic Reticular Frc GSE124649 1

Organism: Mus musculus
Source: Enrichr library RNAseq Automatic GEO Signatures Mouse
Set type: genes differentially expressed between conditions of a GEO RNA-seq study

Up-regulated or higher (250):
Ifng Mgrn1 Inpp5b Racgap1 Pkm Cd200 Adam9 Nop2 Apol7b Csde1 Nadk Cdca7 Stam2 Lipa Chtf8 Nop56 Lxn Serpina1e Rfwd3 Gm20547 Cdk5rap3 Naa25 Slc25a10 Capza1 Zfp146
Fastk Gm10359 Wdr48 Nrbp1 Aar2 Slc25a35 Vps16 Fads2 Zfp955a Rbbp4 Tubg1 Igkv2-137 Pigs Rnd3 Lrrc8c Mcm7 Lad1 Colec12 F11r Relb Cdc42se2 Ints14 Prnp Nub1 Pgam1-ps2
Ighv5-9-1 Mars1 Phf6 Il2ra Nnt Nxf2 Pla2g4a Elovl6 Zfp410 Ppil2 Far2 Trp53 Arcn1 Rnf14 Cotl1 Tnfrsf21 Kctd5 Hnrnpk Mfge8 Lamc2 Clca3a2 Acot7 Shoc2 Cldn15 Supt20
Jup Bmp3 Mcm4 Rcc1 Ints11 Aspscr1 Cd82 Aoc1 Hyal2 AI987944 Pold2 Lpar1 Serpina1a G3bp1 Srp68 Avpr1a Zdhhc6 Mboat1 Gm5559 Spcs3 Sting1 Gm8181 Prkab1 Pacsin2 Rhbdd2
Lrch4 Zfp51 Dkc1 Utp4 Slc16a1 Wdr36 Nnat Gm26965 Nol11 Gm15801 Sulf1 Gmps Xcl1 Slc35a4 Spidr Dsc2 Trav12-2 Ddx39a Noc4l Clnk Rnf19a B430305J03Rik Klhdc3 Adgrf1 Snw1
Hdac10 Serpina3i Becn1 Ccdc86 Msc Mal Gm8783 Ivns1abp Hbs1l Ripk3 Tpx2 Gm8113 Gm16042 Vipas39 Unc93a2 Klrc1 Tbk1 M6pr Sqle Mlc1 Vps41 Coro1b Kif20a Dsc3 Spout1
Il12b Dnajc10 Rnf4 Dpf2 Klrc2 Trdv4 Tmem168 Ncaph Gja4 Sf3b4 Wdr43 Ctsc Anxa11 Vps35 Plcd1 Xrcc6 Pex14 Cog4 Prpf31 Gm12671 Glipr2 Spic Gm4202 Ighv9-3 Fignl1
Prodh Cul2 Pmpca Tmem123 Nup93 Gm44790 Ddx41 Vps35l Ubqln1 Bub1 Bzw1 Il4i1 Pgf Cpe Sgta Fam13b Chmp1a Thop1 Acsl5 Brinp3 Serpina3g Cap1 Ext2 Rsl1 Rln3
Fam53a Ccdc137 Api5 Cnot2 Wars1 Psmd2 Ccr7 Fscn1 Tex10 RP23-145I16.3 Serpina16 Tmem184c Lypla2 Cdc6 Mcm6 Hsd17b12 Pcdhgc3 Clptm1 Tgtp1 GM42742 Nsun2 Ap1m1 Mecom Flrt3 Ash2l
Siral2 Flad1 Ap2m1-ps Olfm4 Kpna3 Scg2 Zfp868 Tmem86a Me2 Ints4 Mme Zc3h14 Gm20431 Arhgap1 Ewsr1 Ttc4 Idi1 Mynn Ssrp1 Lars1 Poglut1 Ctps1 Shmt2 Exosc10 Gbp2b

Down-regulated or lower (250):
Abca1, Abca8a, Abcc9, Abl1, Acod1, Aida, Amotl1, Antxr1, Aoc3, Apoc1, Arg2, Arln, Arrb1, Atf5, Atf7, Atp1a2, Bambi, BC005537, BC024978, BC030336, Bicc1, Bptf, Brpf3, C4b, Capns1,
Castor2, Ccl4, Ccl7, Ccrl2, Cdon, Cers6, Clec4d, Clec4e, Col16a1, Col23a1, Col27a1, Coq10b, Cpt1a, Creb3l2, Crebbp, Crispld2, Csrnp1, Csta2, Cstb, Ctdsp1, Ctdsp2, Cxcl1, Cxcl2, Cxcl3, Cyp2e1,
Cyp2f2, Dapk1, Ddit3, Ddr2, Ddx17, Dennd2a, Dnmt3a, Dock10, Dot1l, Dpm3, Dtx4, Elk4, Enc1, Epas1, Erdr1x, Errfi1, Ets2, Fam120a, Fam193b, Fam8a1, Fbxo33, Fem1b, Fndc3b, Fosb, Fosl2,
Fzd1, G0s2, Gabbr1, Gatad2b, Gli1, Gls, Gm10177, Gm10401, Gm10600, Gm15280, Gm15501, Gm16867, Gm29216, Gm8355, Gnaq, Grb10, H2ac18, H4c17, H6pd, Hdac5, Hdc, Hexim1, Hilpda, Hk2, Hnrnpa0,
Hspa1b, Hspe1, Hsph1, Ier3, Ier5, Ifrd1, Igf2r, Igfbp3, Ighv1-81, Igkv4-53, Il1b, IL1F9, Il1r2, Ildr2, Irf2bp2, Irs2, Itpkb, Itpripl2, Jade2, Jdp2, Jmjd1c, Kctd12, Kdm6b, Klf4, Klf7,
Klhl29, Lars2, Lasp1, Lats2, Lif, Lix1l, Lrp6, Ltbp3, Magi3, Map4k4, Map7d1, Ebf3, Mcl1, Med13l, Mgam, Mgp, Mid1, Mrgpra2a, Msl1, mt-Atp6, mt-Nd2, mt-Nd3, mt-Nd4, mt-Nd6, Mt1,
Mt2, Mterf4, Mtrnr2l7, Mtss1, Naf1, Ncoa7, Nfat5, Nfkbia, Nfkbiz, Nlgn2, Nr2f1, Nr4a3, Nrp2, Id3, Orm2, Pabpc1, Pagr1a, Pbx1, Pcbp2, Pcdhga8, Per1, Phldb1, Pim1, Plac8, Plcd4,
Ppbp, Prl8a1, Prrc2b, Prrx1, Ptch1, Ptgfrn, Rab6b, Rapgef1, Rdh12, Retnlg, Rnf144a, Rnf150, Rnf19b, Rnf44, RP24-560O24.2, Rpl22l1, Rpl27a, Rps12-ps3, Rps12l1, Rsad2, Rtn4, Rybp, S100a6, Saa1, Samd4b,
Sdc4, Serpine1, Setd1b, Sfpq, Sh3pxd2a, Sh3pxd2b, Sik1, Sirpb1b, Ski, Gda, Slc39a1, Slfn4, Smad7, Sned1, Sod1, Son, Sowahc, Sox4, Spry2, Sult1a1, Synj1, Synm, Tgfa, Thbd, Thbs1,
Thra, Tma16, Tnk2, Tnrc6a, Tnrc6c, Tns3, Tpt1, Trem1, Trib1, Tsc22d2, Tshz2, Tspan11, Ttyh3, Tulp3, Usp2, Vasn, Vmn1r-ps128, Wasf2, Wfdc17, Wnt5a, Zbtb4, Zcchc14, Zcchc24, Zfhx4, Zzef1

Study: GSE124649
